# EPZ-5687

Organism: Homo sapiens
Source: PTMsigDB
Category: sites that change under a drug in P100 assays

Proteins with sites that go up (61):
- A9Z1X7: S778 up
- ABI1 (abl interactor 1): S225 up
- AKAP12 (A-kinase anchoring protein 12): S514 up
- ARID5B (AT-rich interaction domain 5B): S264 up
- ARMC1 (armadillo repeat containing 1): S260 up
- ASAP3 (ArfGAP with SH3 domain, ankyrin repeat and PH domain 3): S286 up
- ATRX (ATRX chromatin remodeler): S1527 up
- BCLAF1 (BCL2 associated transcription factor 1): S268 up
- CLASP1 (cytoplasmic linker associated protein 1): S646 up
- CLASP2 (cytoplasmic linker associated protein 2): S596 up
- COG3 (component of oligomeric golgi complex 3): S663 up
- DNPH1 (2'-deoxynucleoside 5'-phosphate N-hydrolase 1): S12 up
- DPYSL2 (dihydropyrimidinase like 2): S522 up
- DSN1 (DSN1 component of MIS12 kinetochore complex): S58 up
- EPS8 (EGFR pathway substrate 8, signaling adaptor): S659 up
- ERBIN (erbb2 interacting protein): S857 up
- FAM111A (FAM111 trypsin like peptidase A): S62 up
- FLNA (filamin A): S1084 up
- H1-10 (H1.10 linker histone): S31 up
- HIRIP3 (HIRA interacting protein 3): S227 up
- HNRNPU (heterogeneous nuclear ribonucleoprotein U): S26 up
- IWS1 (interacts with SUPT6H, CTD assembly factor 1): S720 up
- JPT2 (Jupiter microtubule associated homolog 2): S69 up
- KLF2 (KLF transcription factor 2): S248 up; T244 up
- LARP1 (La ribonucleoprotein 1, translational regulator): S165 up
- LDB1 (LIM domain binding 1): S302 up
- LIMA1 (LIM domain and actin binding 1): S374 up
- LMNB1 (lamin B1): S393 up
- MAGED2 (MAGE family member D2): S218 up
- MCM2 (minichromosome maintenance complex component 2): S13 up
- MICALL1 (MICAL like 1): S471 up
- MPRIP (myosin phosphatase Rho interacting protein): S977 up; T542 up
- MTDH (metadherin): S298 up
- NELFE (negative elongation factor complex member E): S115 up
- NOL7 (nucleolar protein 7): S133 up
- NOLC1 (nucleolar and coiled-body phosphoprotein 1): S538 up
- NPM1 (nucleophosmin 1): T199 up
- PRKD2 (protein kinase D2): S197 up
- PRP4K (pre-mRNA processing factor kinase PRP4K): Y849 up
- PRRC2C (proline rich coiled-coil 2C): S779 up
- PTPN12 (protein tyrosine phosphatase non-receptor type 12): S435 up
- PUM1 (pumilio RNA binding family member 1): S209 up
- RANBP2 (RAN binding protein 2): T2613 up
- RAP1GAP2 (RAP1 GTPase activating protein 2): S507 up
- RBBP5 (RB binding protein 5, histone lysine methyltransferase complex subunit): S497 up
- RBM15B (RNA binding motif protein 15B): S562 up
- RGPD3 (RANBP2 like and GRIP domain containing 3): T1475 up
- RPLP1 (ribosomal protein lateral stalk subunit P1): S104 up
- RPRD2 (regulation of nuclear pre-mRNA domain containing 2): S1099 up
- SENP6 (SUMO specific peptidase 6): S221 up
- SMG7 (SMG7 nonsense mediated mRNA decay factor): S781 up
- SNX2 (sorting nexin 2): S119 up
- SRRM1 (serine and arginine repetitive matrix 1): S874 up
- THRAP3 (thyroid hormone receptor associated protein 3): S248 up
- TLE3 (TLE family member 3, transcriptional corepressor): S286 up; S217 up
- TP53BP1 (tumor protein p53 binding protein 1): T1672 up
- TRIO (trio Rho guanine nucleotide exchange factor): S2631 up
- VIM (vimentin): S66 up
- ZC3H18 (zinc finger CCCH-type containing 18): S868 up
- ZNF638 (zinc finger protein 638): S605 up
- ZYX (zyxin): S259 up

Proteins with sites that go down (35):
- NAA10 (N-alpha-acetyltransferase 10, NatA catalytic subunit): S186 down
- HNRNPA2B1 (heterogeneous nuclear ribonucleoprotein A2/B1): S201 down
- CSPP1 (centrosome and spindle pole associated protein 1): S459 down
- EHBP1 (EH domain binding protein 1): S1058 down
- CFL2 (cofilin 2): S3 down
- CCDC8 (coiled-coil domain containing 8 subunit of 3M complex): S142 down
- PKP3 (plakophilin 3): S95 down
- WASL (WASP like actin nucleation promoting factor): S430 down
- PTDSS1 (phosphatidylserine synthase 1): S442 down
- USP20 (ubiquitin specific peptidase 20): S413 down
- CCDC88A (coiled-coil and HOOK domain protein 88A): S1417 down
- PDHA1 (pyruvate dehydrogenase E1 subunit alpha 1): S232 down
- MARCKSL1 (MARCKS like 1): S36 down
- NAP1L4 (nucleosome assembly protein 1 like 4): S7 down
- PHF6 (PHD finger protein 6): S155 down
- ZFC3H1 (zinc finger C3H1-type containing): S949 down
- LMNA (lamin A/C): S22 down
- CAMK2B (calcium/calmodulin dependent protein kinase II beta): S319 down
- SH3RF3 (SH3 domain containing ring finger 3): S381 down
- FLNB (filamin B): S1505 down
- TNFRSF19 (TNF receptor superfamily member 19): S241 down
- PLEC (plectin): S1732 down; S4626 down
- LSR (lipolysis stimulated lipoprotein receptor): S643 down; S646 down
- EIF3A (eukaryotic translation initiation factor 3 subunit A): S584 down
- MICAL3 (microtubule associated monooxygenase, calponin and LIM domain containing 3): S1649 down
- ARHGEF5 (Rho guanine nucleotide exchange factor 5): S11 down
- CNOT12 (CCR4-NOT transcription complex subunit 12): S1385 down
- UBAP2L (ubiquitin associated protein 2 like): S609 down
- CTNND1 (catenin delta 1): S320 down
- SIPA1 (signal-induced proliferation-associated 1): S67 down
- PATL1 (PAT1 homolog 1, processing body mRNA decay factor): S233 down
- EIF3F (eukaryotic translation initiation factor 3 subunit F): S258 down
- HSF1 (heat shock transcription factor 1): S363 down
- CDC25C (cell division cycle 25C): T48 down
- CAMK2G (calcium/calmodulin dependent protein kinase II gamma): S319 down

Proteins with sites that go both ways (3):
- AHNAK (AHNAK nucleoprotein): S5830 down; S2580 up; S3220 up
- RSL1D1 (ribosomal L1 domain containing 1): S427 down; S361 up
- SRRM2 (serine/arginine repetitive matrix 2): S2702 up; T983 down
